Organism: Homo sapiens
Source: Enrichr library Proteomics Drug Atlas 2023
Set type: proteins whose abundance changes after treatment with a compound
Resource: https://www.nature.com/articles/s41587-022-01539-0

Up-regulated or higher (144):
- CELSR2 (cadherin EGF LAG seven-pass G-type receptor 2)
- SH2B2 (SH2B adaptor protein 2)
- TOB1 (transducer of ERBB2, 1)
- OPHN1 (oligophrenin 1)
- FKRP (fukutin related protein)
- MSX2 (msh homeobox 2)
- NEK2 (NIMA related kinase 2)
- COMMD7 (COMM domain containing 7)
- VAMP8 (vesicle associated membrane protein 8)
- MRPS33 (mitochondrial ribosomal protein S33)
- ECM1 (extracellular matrix protein 1)
- ITFG2 (integrin alpha FG-GAP repeat containing 2)
- TRAPPC6A (trafficking protein particle complex subunit 6A)
- SEMA6B (semaphorin 6B)
- SAXO6 (stabilizer of axonemal microtubules 6)
- FUT1 (fucosyltransferase 1 (H blood group))
- TCF7L2 (transcription factor 7 like 2)
- ZBTB39 (zinc finger and BTB domain containing 39)
- VAMP4 (vesicle associated membrane protein 4)
- ROGDI (rogdi atypical leucine zipper)
- SERF2 (small EDRK-rich factor 2)
- UVRAG (UV radiation resistance associated)
- PIP (prolactin induced protein)
- LRRK1 (leucine rich repeat kinase 1)
- GPN2 (GPN-loop GTPase 2)
- SCARA3 (scavenger receptor class A member 3)
- CCDC77 (coiled-coil domain containing 77)
- HBA1 (hemoglobin subunit alpha 1)
- PPP1R12B (protein phosphatase 1 regulatory subunit 12B)
- ACTBL2 (actin beta like 2)
- GDE1 (glycerophosphodiester phosphodiesterase 1)
- IER3IP1 (immediate early response 3 interacting protein 1)
- MRPL34 (mitochondrial ribosomal protein L34)
- UCHL5 (ubiquitin C-terminal hydrolase L5)
- DEAF1 (DEAF1 transcription factor)
- PPIE (peptidylprolyl isomerase E)
- NOL12 (nucleolar protein 12)
- COQ2 (coenzyme Q2, polyprenyltransferase)
- FOXM1 (forkhead box M1)
- UPP1 (uridine phosphorylase 1)
- ALG6 (ALG6 alpha-1,3-glucosyltransferase)
- C1QTNF3 (C1q and TNF related 3)
- NCAM1 (neural cell adhesion molecule 1)
- MKS1 (MKS transition zone complex subunit 1)
- RAD52 (RAD52 DNA repair protein)
- BBS4 (Bardet-Biedl syndrome 4)
- LSM10 (LSM10, U7 small nuclear RNA associated)
- CCAR2 (cell cycle and apoptosis regulator 2)
- BNIP2 (BCL2 interacting protein 2)
- FOXC1 (forkhead box C1)
- KIN (Kin17 DNA and RNA binding protein)
- MRPL57 (mitochondrial ribosomal protein L57)
- DEPDC7 (DEP domain containing 7)
- UHMK1 (U2AF homology motif kinase 1)
- BRSK2 (BR serine/threonine kinase 2)
- PXDN (peroxidasin)
- BAHD1 (bromo adjacent homology domain containing 1)
- RNF139 (ring finger protein 139)
- EVL (Enah/Vasp-like)
- ADGRV1 (adhesion G protein-coupled receptor V1)
- BSDC1 (BSD domain containing 1)
- AHR (aryl hydrocarbon receptor)
- CKM (creatine kinase, M-type)
- FAT4 (FAT atypical cadherin 4)
- TOR1AIP2 (torsin 1A interacting protein 2)
- DNAJC24 (DnaJ heat shock protein family (Hsp40) member C24)
- MEF2A (myocyte enhancer factor 2A)
- ETV6 (ETS variant transcription factor 6)
- MYH15 (myosin heavy chain 15)
- TRANK1 (tetratricopeptide repeat and ankyrin repeat containing 1)
- KDM4D (lysine demethylase 4D)
- ASH1L (ASH1 like histone lysine methyltransferase)
- ZNF451 (zinc finger protein 451)
- B4GALT7 (beta-1,4-galactosyltransferase 7)
- FBXO34 (F-box protein 34)
- KIAA1586 (KIAA1586)
- TBC1D14 (TBC1 domain family member 14)
- ZNF689 (zinc finger protein 689)
- SELENOK (selenoprotein K)
- SAMD8 (sterile alpha motif domain containing 8)
- BSN (bassoon presynaptic cytomatrix protein)
- LEPROTL1 (leptin receptor overlapping transcript like 1)
- PEX7 (peroxisomal biogenesis factor 7)
- RFXAP (regulatory factor X associated protein)
- LTBR (lymphotoxin beta receptor)
- PBLD (phenazine biosynthesis like protein domain containing)
- ATRIP (ATR interacting protein)
- RPGR (retinitis pigmentosa GTPase regulator)
- LRRC58 (leucine rich repeat containing 58)
- FTL (ferritin light chain)
- CDK11A (cyclin dependent kinase 11A)
- MARCKS (myristoylated alanine rich protein kinase C substrate)
- VAMP3 (vesicle associated membrane protein 3)
- KYAT1 (kynurenine aminotransferase 1)
- ADIPOR1 (adiponectin receptor 1)
- CDK2AP1 (cyclin dependent kinase 2 associated protein 1)
- NPTN (neuroplastin)
- HNF4A (hepatocyte nuclear factor 4 alpha)
- NR1H2 (nuclear receptor subfamily 1 group H member 2)
- CS (citrate synthase)
- ZNF655 (zinc finger protein 655)
- CCM2 (CCM2 scaffold protein)
- GALNT18 (polypeptide N-acetylgalactosaminyltransferase 18)
- PUS10 (pseudouridine synthase 10)
- DRC4 (dynein regulatory complex subunit 4)
- PUM1 (pumilio RNA binding family member 1)
- KCTD14 (potassium channel tetramerization domain containing 14)
- MSH5 (mutS homolog 5)
- IRF7 (interferon regulatory factor 7)
- TSPAN14 (tetraspanin 14)
- DSCAM (DS cell adhesion molecule)
- NR4A1 (nuclear receptor subfamily 4 group A member 1)
- NUDT18 (nudix hydrolase 18)
- DGKD (diacylglycerol kinase delta)
- HPS4 (HPS4 biogenesis of lysosomal organelles complex 3 subunit 2)
- MDM2 (MDM2 proto-oncogene)
- SESN2 (sestrin 2)
- PPP1R11 (protein phosphatase 1 regulatory inhibitor subunit 11)
- ZNF280B (zinc finger protein 280B)
- HPSE (heparanase)
- TMEM263 (transmembrane protein 263)
- SUMO2 (small ubiquitin like modifier 2)
- RIBC2 (RIB43A domain with coiled-coils 2)
- SOX7 (SRY-box transcription factor 7)
- PRICKLE3 (prickle planar cell polarity protein 3)
- GORASP1 (golgi reassembly stacking protein 1)
- FBXW4 (F-box and WD repeat domain containing 4)
- PMFBP1 (polyamine modulated factor 1 binding protein 1)
- METTL25 (methyltransferase like 25)
- KAT5 (lysine acetyltransferase 5)
- FYRD1 (FYRN and FYRC domains INO80 complex interactor 1)
- RSAD1 (radical S-adenosyl methionine domain containing 1)
- DNAH6 (dynein axonemal heavy chain 6)
- GPANK1 (G-patch domain and ankyrin repeats 1)
- DNA2 (DNA replication helicase/nuclease 2)
- ERCC8 (ERCC excision repair 8, CSA ubiquitin ligase complex subunit)
- SLC39A8 (solute carrier family 39 member 8)
- MYLK (myosin light chain kinase)
- PKD2 (polycystin 2, transient receptor potential cation channel)
- KDELR3 (KDEL endoplasmic reticulum protein retention receptor 3)
- RNF2 (ring finger protein 2)
- FASTK (Fas activated serine/threonine kinase)
- ZSWIM7 (zinc finger SWIM-type containing 7)
- ENO1 (enolase 1)

Down-regulated or lower (146):
TBX3 STC2 SPHK2 GDF15 ALDH1A1 ABCD4 PRKAA2 FUNDC1 METAP1D ADM DPYSL2 PALB2 SNX29 NAV2 MYL3 UQCRH BMP1 ITM2C KCTD17 TAF1L NEU1 REV1 PMF1 RBPJL MT1X
OSTF1 C2CD4C LRP10 SLC4A11 UPRT OSGIN1 ERH ALDH1A3 ZSCAN32 EIF4EBP2 ABCB4 MTFR1L CTDSP1 PTPRB HAS3 MTA1 DCBLD1 RNF146 FRMPD1 TSPAN9 DNAJB9 TUBAL3 LGALSL SAT2 B9D1
GID8 R3HDM4 IGFN1 LCORL MIEF1 SP4 SLC45A4 ZDHHC8 JPT1 SGSH NBPF20 FDFT1 INPP5K NAGPA OPTN FKBP14 ABHD4 ALDH1A2 SEZ6L2 TROAP GEMIN7 MED30 VWA5B2 TNFRSF21 ARL14EPL
PLXND1 ZNF503 PTPRD ANGPTL4 SPPL3 TMEM177 LRP12 ZNF35 ARHGEF6 TMEM106C SEMA7A MLXIPL PACSIN1 ADGRF1 ZBTB17 SULF2 CLASP2 EXPH5 CLTCL1 SDR16C5 KPTN ZNF250 CYP4F22 CLIC3 SLC17A5
KMT2B RPL35 DPY19L2 TMEM94 JOSD1 UBQLN1 CDK10 TMEM192 BOK SLC67A1 PPP1R15B PCBD2 ABCC10 DBI LRP6 ABHD3 OSBPL1A ABHD17A TOMM7 LARP6 VAV1 HAX1 SP140 CCDC57 FBXO44
SMAD3 GJB3 FZD7 RYK TMEM41B TFPI TTLL4 COMMD5 ZNF367 PEA15 SMPD1 BCL9 NEIL1 UBL3 GDA COMMD6 ELF3 CDK6 ABRACL HDAC5 HPCAL1

Gene list: LUF-5735
